CPC019 A549 24H-BRD-K17953061-10.0
Homo sapiens, Enrichr library LINCS L1000 Chem Pert

Set type: genes differentially expressed after treatment with a drug or compound
Resource: https://clue.io/

Up-regulated or higher (112):
TAF6 TAX1BP1 RALBP1 PDPK1 ADAMTS8 HACL2 HSPG2 MSX1 ITPR1 ID4 GPALPP1 DTX2 SPSB3 PPFIBP2 APAF1 ARHGAP22 DLEC1 CTRB2 PLXNB2 PPIA PDE4DIP RETSAT FBLN2 NRXN3 TOX4
KIF15 IFNW1 KCTD7 FERMT2 PLPBP PYCR1 PRNP LAMA2 BIRC3 IL22RA1 SCYL3 TMPRSS3 ARHGAP28 MEIS3P1 TGFBR2 PRKCI NTRK2 CYP2A7P1 ARHGAP19 ZNF10 CTAGE1 NR4A2 GABBR2 MTMR7 NR3C1
NPR2 MAP7 TM4SF1 NRP1 EHD2 IGF2R MPP3 LTBP4 NRG1 KCNJ3 DMWD LAMP2 IPO7 ATXN1 ADAP1 KNG1 PRDM9 TAOK2 LRFN4 NPHS1 RTN3 KIF22 OGT ESR1 PTMA
NOX1 PRDM5 SYNRG CYP51A1 QKI HUS1 PIGF CMAS TCF12 STAMBP UCP3 HNRNPH3 IFNGR1 HTR3A ZNF407 PRAMEF11 NOX4 LOC145678 TCP10L3 ATP6V0A1 NPM1 TMEM106C ECPAS TCF21 HUNK
LMO4 NPAS2 DPYSL4 KAT8 COCH TCF3 FRZB PPP1CC RGS9 ITCH NBR1 PRDM4

Down-regulated or lower (134):
FBXL6, FGFR2, CHD3, C9, HEG1, HHEX, TNFRSF4, RAC2, ARID5B, CCL18, LAMP5, EIF4E2, APOC4, MISP, EML3, HTR3B, SMNDC1, PDLIM1, CPNE1, MYL9, ELK4, C2, FMO2, AQP1, SLC35F6,
SH3BP5, SPP1, AIMP2, DNAJC4, PTK2B, USP14, B3GALT1, PSMC6, EHMT1, DSP, AGK, COL8A1, CANT1, CACYBP, EEF1D, SRC, CIB2, CORO1A, APEH, PHGDH, UBE2J1, TBP, LINC03124, GRB10, FLOT1,
POP4, BTC, TTC23, MAP4K4, DAXX, ZNF83, PLEKHM1, DHRS2, APBB2, SOCS2, RAB27A, SLC25A16, BNC2, SKIC2, BUB1, ATXN7L1, CFLAR, C19orf53, ADRB2, ZNF91, TP53, MAPKAPK5-AS1, QTMAN, EIF4EBP2, ZNF821,
DVL3, GLI2, CCL5, TPM1, ZNF862, CBFB, C14orf93, MELK, ALDOB, CNGB1, ADH5, CKLF, JMJD6, POLD4, CHKA, LDAH, CHIC2, CYP1A1, CDV3, GOT1, AMACR, CALM1, ESS2, DNAJC22, EHD1,
BMP1, CASKIN2, DDR1, ATP2C1, AOX1, ARHGDIA, PSMD2, HRH4, ESRRA, SLC35F2, AP4E1, CBL, AKAP1, LINC00588, DNAJC9, CETN3, COPZ2, FIRRM, CRB1, IQGAP1, ADD1, BHLHE40, TIMP2, AUP1, AKT3,
NALF2, CR2, FDFT1, RBM48, ZNF586, DAG1, FKBP4, ADAP2, CHMP6
